Gene list: LJP005 MDAMB231 24H-PF-431396-10
Species: Homo sapiens
Database: Enrichr library LINCS L1000 Chem Pert
Set type: genes differentially expressed after treatment with a drug or compound
Resource: https://clue.io/

Up-regulated or higher (72):
ACKR3, ADAMTS1, ALDOB, AQP1, ATF3, BAMBI, BASP1, BEX4, BHLHE41, BLNK, CASP10, CCL5, CD24, CDC50B, CEP57, CFB, CFD, CGA, CLDN10, CLU, COL11A1, COL6A2, COL9A3, COLEC12, CP,
CPE, CRABP2, EGR1, ERBB4, FABP4, FKBP11, FOLR1, GATA3, GATM, GFOD1, GPM6A, GPNMB, HILPDA, IER3, IFITM1, ITM2A, KRT5, L1CAM, LYN, MAGT1, MFAP5, MMP1, NEBL, NEFM, NSG1,
NTRK2, OLR1, PCK1, PDLIM1, PLPPR4, PRKCH, PROM1, PTPRD, QPRT, RBP4, RUNX1T1, SCN3A, SLC1A3, SLC38A1, SLPI, SOSTDC1, TCF4, TMSB15A, TMT1A, TUBB2B, TWIST1, VTCN1

Down-regulated or lower (31):
FOSL1, CPA3, GDF15, CEACAM5, ATP1B1, E2F2, MICAL2, CKS2, CA1, BLVRA, TPSB2, TUBB4B, NUP85, DNAJB1, CD9, ETV1, GATA6, EIF5, NQO1, PLN, TXNRD1, TPSAB1, PHLDA1, CDC20, TRAPPC3,
TOP2A, NPY, TMEM158, SLC16A3, DKK1, CXCR4
